Gene list: LJP006 HEPG2 24H-sirolimus-0.37
Species: Homo sapiens
Database: Enrichr library LINCS L1000 Chem Pert
Set type: genes differentially expressed after treatment with a drug or compound
Resource: https://clue.io/

Up-regulated or higher (46):
BASP1, BID, CAST, CCK, CCN1, CDC42EP3, CDH11, CHRDL1, CLTB, COG7, COL1A1, COL1A2, COL6A3, COTL1, DACH1, DST, DUSP6, ENC1, ENPP1, FN1, GOLGA8A, ICAM1, INHBA, ITGB5, MAST4,
MICAL2, NELL2, NRGN, PF4, POLD4, POSTN, PPBP, SATB1, SCGB2A2, SERPINA3, SERPINE1, SH3BGRL3, SPINK2, SYT1, TARBP1, TFF1, THBS1, TPM1, TUBA1A, VCAN, VCL

Down-regulated or lower (52):
- ACAT1 (acetyl-CoA acetyltransferase 1)
- HBB (hemoglobin subunit beta)
- CA2 (carbonic anhydrase 2)
- COX11 (cytochrome c oxidase copper chaperone COX11)
- LOC100505650
- DRAM1 (DNA damage regulated autophagy modulator 1)
- CRISP3 (cysteine rich secretory protein 3)
- CFI (complement factor I)
- ARHGAP29 (Rho GTPase activating protein 29)
- SPON1 (spondin 1)
- IL17RB (interleukin 17 receptor B)
- LAMA3 (laminin subunit alpha 3)
- GCH1 (GTP cyclohydrolase 1)
- PHGDH (phosphoglycerate dehydrogenase)
- CEP15 (centrosomal protein 15)
- DEFB1 (defensin beta 1)
- CLU (clusterin)
- SLC6A8 (solute carrier family 6 member 8)
- ABCC5 (ATP binding cassette subfamily C member 5)
- IFI44L (interferon induced protein 44 like)
- CYB5A (cytochrome b5 type A)
- S100A2 (S100 calcium binding protein A2)
- PIR (pirin)
- PFN2 (profilin 2)
- FRY (FRY microtubule binding protein)
- GSTA1 (glutathione S-transferase alpha 1)
- B3GNT1
- SLC25A1 (solute carrier family 25 member 1)
- IMPA2 (inositol monophosphatase 2)
- CALB1 (calbindin 1)
- DDIT4 (DNA damage inducible transcript 4)
- BACE2 (beta-secretase 2)
- HSPA4L (heat shock protein family A (Hsp70) member 4 like)
- LYZ (lysozyme)
- CCL2 (C-C motif chemokine ligand 2)
- CADM1 (cell adhesion molecule 1)
- PDE4DIP (phosphodiesterase 4D interacting protein)
- TSPAN7 (tetraspanin 7)
- AQP1 (aquaporin 1 (Colton blood group))
- TCIM (transcriptional and immune response regulator)
- TM4SF1 (transmembrane 4 L six family member 1)
- MLF1 (myeloid leukemia factor 1)
- ALDH1A1 (aldehyde dehydrogenase 1 family member A1)
- MX1 (MX dynamin like GTPase 1)
- CHI3L1 (chitinase 3 like 1)
- CCN3 (cellular communication network factor 3)
- HMGN3 (high mobility group nucleosomal binding domain 3)
- FOLR1 (folate receptor alpha)
- TSC22D1 (TSC22 domain family member 1)
- CCL8 (C-C motif chemokine ligand 8)
- CXCL10 (C-X-C motif chemokine ligand 10)
- CDKN2C (cyclin dependent kinase inhibitor 2C)
